Organism: Homo sapiens
Source: Enrichr library LINCS L1000 Chem Pert
Set type: genes differentially expressed after treatment with a drug or compound
Resource: https://clue.io/

Up-regulated or higher (139):
- AAK1 (AP2 associated kinase 1)
- ABCA5 (ATP binding cassette subfamily A member 5)
- ABCA6 (ATP binding cassette subfamily A member 6)
- ABCC2 (ATP binding cassette subfamily C member 2)
- ACTG1 (actin gamma 1)
- ADCY2 (adenylate cyclase 2)
- ADH5 (alcohol dehydrogenase 5 (class III), chi polypeptide)
- AKR1C2 (aldo-keto reductase family 1 member C2)
- ALDH2 (aldehyde dehydrogenase 2 family member)
- ALDH7A1 (aldehyde dehydrogenase 7 family member A1)
- ALMS1 (ALMS1 centrosome and basal body associated protein)
- ALOX5AP (arachidonate 5-lipoxygenase activating protein)
- AP3S2 (adaptor related protein complex 3 subunit sigma 2)
- APEH (acylaminoacyl-peptide hydrolase)
- ARHGAP33 (Rho GTPase activating protein 33)
- ARHGEF18 (Rho/Rac guanine nucleotide exchange factor 18)
- ARID1A (AT-rich interaction domain 1A)
- ARPC2 (actin related protein 2/3 complex subunit 2)
- ASCC3 (activating signal cointegrator 1 complex subunit 3)
- ASRGL1 (asparaginase and isoaspartyl peptidase 1)
- ATXN10 (ataxin 10)
- B3GALT4 (beta-1,3-galactosyltransferase 4)
- B9D2 (B9 domain containing 2)
- BAX (BCL2 associated X, apoptosis regulator)
- BAZ2A (bromodomain adjacent to zinc finger domain 2A)
- BCKDK (branched chain keto acid dehydrogenase kinase)
- BCL10 (BCL10 immune signaling adaptor)
- BUB1 (BUB1 mitotic checkpoint serine/threonine kinase)
- C10orf95 (chromosome 10 open reading frame 95)
- C2CD5 (C2 calcium dependent domain containing 5)
- C5 (complement C5)
- CA14 (carbonic anhydrase 14)
- CALM1 (calmodulin 1)
- CASKIN2 (CASK interacting protein 2)
- CBLL1 (Cbl proto-oncogene like 1)
- CCL18 (C-C motif chemokine ligand 18)
- CCL25 (C-C motif chemokine ligand 25)
- CDHR1 (cadherin related family member 1)
- CDKN2D (cyclin dependent kinase inhibitor 2D)
- CDX1 (caudal type homeobox 1)
- CEP72 (centrosomal protein 72)
- CEP76 (centrosomal protein 76)
- CHN1 (chimerin 1)
- CHN2 (chimerin 2)
- CHRNG (cholinergic receptor nicotinic gamma subunit)
- CLDN7 (claudin 7)
- CLEC7A (C-type lectin domain containing 7A)
- CNTN1 (contactin 1)
- COL4A3 (collagen type IV alpha 3 chain)
- COL8A2 (collagen type VIII alpha 2 chain)
- CPD (carboxypeptidase D)
- CPED1 (cadherin like and PC-esterase domain containing 1)
- CTRB2 (chymotrypsinogen B2)
- DCAF10 (DDB1 and CUL4 associated factor 10)
- DDX18 (DEAD-box helicase 18)
- DICER1 (dicer 1, ribonuclease III)
- DLEC1 (DLEC1 cilia and flagella associated protein)
- DNMT3L (DNA methyltransferase 3 like)
- DNTTIP2 (deoxynucleotidyltransferase terminal interacting protein 2)
- EDA (ectodysplasin A)
- EI24 (EI24 autophagy associated transmembrane protein)
- EIF4B (eukaryotic translation initiation factor 4B)
- EIF5A (eukaryotic translation initiation factor 5A)
- EMC7 (ER membrane protein complex subunit 7)
- EPOR (erythropoietin receptor)
- ERLIN1 (ER lipid raft associated 1)
- FAM13B (family with sequence similarity 13 member B)
- FAM234B (family with sequence similarity 234 member B)
- FBXL12 (F-box and leucine rich repeat protein 12)
- FERRY3 (FERRY endosomal RAB5 effector complex subunit 3)
- FNDC3A (fibronectin type III domain containing 3A)
- FOXRED2 (FAD dependent oxidoreductase domain containing 2)
- GAA (alpha glucosidase)
- GAR1 (GAR1 ribonucleoprotein)
- GFAP (glial fibrillary acidic protein)
- GINS3 (GINS complex subunit 3)
- GLUL (glutamate-ammonia ligase)
- GOLGA2 (golgin A2)
- GREM2 (gremlin 2, DAN family BMP antagonist)
- GRID2 (glutamate ionotropic receptor delta type subunit 2)
- GTSE1 (G2 and S-phase expressed 1)
- GULP1 (GULP PTB domain containing engulfment adaptor 1)
- HAX1 (HCLS1 associated protein X-1)
- HBB (hemoglobin subunit beta)
- HRC (histidine rich calcium binding protein)
- HSD17B11 (hydroxysteroid 17-beta dehydrogenase 11)
- IFNA2 (interferon alpha 2)
- IGFBP1 (insulin like growth factor binding protein 1)
- IL1B (interleukin 1 beta)
- IL22RA1 (interleukin 22 receptor subunit alpha 1)
- IMPDH1 (inosine monophosphate dehydrogenase 1)
- INF2 (inverted formin 2)
- ITGB3 (integrin subunit beta 3)
- JUN (Jun proto-oncogene, AP-1 transcription factor subunit)
- KAZN (kazrin, periplakin interacting protein)
- KIAA0753 (KIAA0753)
- KLC2 (kinesin light chain 2)
- LILRB3 (leukocyte immunoglobulin like receptor B3)
- LPCAT4 (lysophosphatidylcholine acyltransferase 4)
- MFNG (MFNG O-fucosylpeptide 3-beta-N-acetylglucosaminyltransferase)
- MNAT1 (MNAT1 component of CDK activating kinase)
- MPC2 (mitochondrial pyruvate carrier 2)
- MSX1 (msh homeobox 1)
- MVB12B (multivesicular body subunit 12B)
- NIPSNAP1 (nipsnap homolog 1)
- NPRL2 (NPR2 like, GATOR1 complex subunit)
- NR2F6 (nuclear receptor subfamily 2 group F member 6)
- PCDH7 (protocadherin 7)
- PHKB (phosphorylase kinase regulatory subunit beta)
- PLCE1 (phospholipase C epsilon 1)
- PPARG (peroxisome proliferator activated receptor gamma)
- PRKAG2 (protein kinase AMP-activated non-catalytic subunit gamma 2)
- PTK2B (protein tyrosine kinase 2 beta)
- PYGL (glycogen phosphorylase L)
- RARB (retinoic acid receptor beta)
- RBM15B (RNA binding motif protein 15B)
- RGS9 (regulator of G protein signaling 9)
- RRP8 (ribosomal RNA processing 8)
- SKP1 (S-phase kinase associated protein 1)
- SLC27A3 (solute carrier family 27 member 3)
- SNCA (synuclein alpha)
- SOX11 (SRY-box transcription factor 11)
- ST3GAL6 (ST3 beta-galactoside alpha-2,3-sialyltransferase 6)
- STX1A (syntaxin 1A)
- TCERG1 (transcription elongation regulator 1)
- TERF2IP (TERF2 interacting protein)
- TNK2 (tyrosine kinase non receptor 2)
- TRIM13 (tripartite motif containing 13)
- UBQLN2 (ubiquilin 2)
- UNC93B1 (unc-93B1 regulator of TLR signaling)
- VCAM1 (vascular cell adhesion molecule 1)
- VWA7 (von Willebrand factor A domain containing 7)
- YJU2 (YJU2 splicing factor homolog)
- ZNF783 (zinc finger protein 783)
- ZNF79 (zinc finger protein 79)
- ZNHIT2 (zinc finger HIT-type containing 2)
- ZNHIT6 (zinc finger HIT-type containing 6)
- ZSCAN5A (zinc finger and SCAN domain containing 5A)
- ZWILCH (zwilch kinetochore protein)

Down-regulated or lower (51):
BRD3OS, IFT81, C6orf62, GRM1, HUS1, HNRNPL, IGHM, KCND3, HS3ST1, DCAF7, IKBKB, ACTR5, AKR1C3, DNAJC9, COG7, ARMC9, DAP, EDNRB, PPP1R12B, IL17RC, CDC16, ANKRA2, HELZ, KCNJ12, CHL1,
POLB, IFT74, ARID5B, MPP3, ARL6IP1, SESN1, H2AC16, CACNA1C, ATP2A3, LINC01565, EED, LHCGR, PPP1R7, CD93, ACAA2, GDF10, EIF4E2, FKBP4, ZNF10, HCG4B, ETF1, DEPDC5, ANO2, GATA3, CD320,
DDX10

Gene set: CPC006 LOVO 6H-ro 28-1675 ?-160.0
